Gene list: A549 CELECOXIB 10NM 24H
Species: Homo sapiens
Database: Enrichr library Sciplex Drug Perturbation Signatures 2025
Set type: genes differentially expressed after treatment with a drug or compound
Resource: https://jaspar.elixir.no/

Up-regulated or higher (500):
EPRS1, MIS18BP1, CRLF3, DIAPH3, SLC25A3, HERC4, RPS2, LARP1, CELF1, PBX1, WWC1, CALR, DCTN1, UVRAG, SRSF4, TUBA1B, ECE1, DYNC1H1, PTPRM, KIF11, ASAP1, SNRPB, MLEC, BRMS1L, KHDC4,
SLC19A1, VCL, AKR1C2, HNRNPD, NHS, ENO1, TADA2A, CANX, EEF1D, MTIF2, PIAS1, WNK1, CCT2, HSPA4, GGA2, GAPDH, PLD5, TRIP12, SMC3, TYW1B, HMMR, FBXO11, LIMCH1, CDK1, POLK,
CMTM6, NCAPG2, KIAA0232, AKR1B10, AMBRA1, CEBPZ, SRFBP1, CADM2, PPP1R12A, LAMP1, EIF3I, IQGAP1, WDR43, PRKDC, TEAD1, WDHD1, CEP350, RPS18, ASPM, BLMH, RPS23, NQO1, DLGAP5, RHOA, TOMM70,
NEDD4L, IGSF11, GPS2, KIF13A, S100A10, FAT1, CTDSPL, RPS3, PARN, CHCHD3, HDLBP, IGF2BP1, METTL16, INVS, CALM2, COASY, ANLN, UTP20, YAF2, SEMA3C, POTEF, IRF2BP2, MAPKAP1, TOR1AIP2, MARCHF6,
SETX, KIF3C, PTGES3, BRI3BP, UBE3C, EEF2, CD63, OGA, SPTBN1, SLC7A6, ERC1, POLR1B, CDC73, CENPI, NCOA6, TGOLN2, STRN3, CKAP4, ANAPC1, VCP, RPL23A, ATAD2, CRYBG3, PDE4B, TBC1D22A,
SIN3A, MAP4, SLC2A13, DHRS7B, NR6A1, MRPS35, MYOF, DIAPH1, RNF111, UBE2R2, RRM1, ZDHHC20, TUBB, TPX2, UBA2, PIP4K2A, MLLT3, CDK5RAP2, FADS2, GABRB3, EVI5, SMYD3, ZNF407, CLASP1, WDR62,
ZNF346, HERC1, LDAH, RACK1, AKR1C3, VTI1A, AP2M1, THADA, CHD1, UBQLN1, KRCC1, LDHA, ITFG1, ATP2A2, ZNF496, MAP3K20, MED13L, RPL37A, RPL38, ZFX, NRCAM, MPG, CLASP2, NOP56, NTRK3,
AKAP12, BAZ2B, TPM3, PLEKHB2, KRT7, PLEC, ATRX, NCOR1, PCDHB16, SMARCC1, PES1, HERC2, TAGLN2, VIM, KPNB1, VPS72, SEM1, CENPF, BASP1, DROSHA, P4HB, NIPSNAP1, MAP2K5, GYS1, NOLC1,
PRKAR1B, HSPA5, SRRM2, PRR11, ZFP36L1, SUPT16H, SCD, PRRC2C, CLPX, PLXNA2, UBE2N, RPL10A, NSMCE2, ATAD5, MNAT1, SRGAP2, GOPC, CEMIP2, TFDP2, ASPH, DAG1, FGFR1, PRDX5, SUMF2, MMS22L,
CCT7, EIF3D, HLTF, RAD18, ADNP2, BMPR2, NACA, TMED10, PLPP1, DLG5, EEIG1, IQCB1, AHCYL1, LAPTM4B, ARHGAP11B, CLU, NCOA3, CDC25C, HELZ, PPIG, SHCBP1, SHC1, TBC1D14, NPM1, TOP2A,
KIF23, PTRH2, MPRIP, TMPO, LAMB1, DENR, MKI67, EIF3E, SBNO1, BAZ1B, NOC2L, PSMB5, BUB1, MAP3K14, AFG2A, IGF1R, PHKB, NAA50, SNX29, MESD, CFAP44, VCAN, UNC5D, ANXA2, CENPE,
SMARCA5, BRIP1, PCM1, ELP4, FLNB, BCAP31, GNPDA1, UBE2G1, EIF4G1, TCF7L2, PVR, EP400, TMEM184B, NFYC, SLC38A1, MYO10, LAMC1, PSMD2, FBF1, ADAM10, THEM4, SENP6, ACTR2, PHGDH, ZNF367,
BLTP1, KIF14, RNF149, COX4I1, CCT5, CLIP1, PCLAF, KCTD20, NEDD9, CLTC, VKORC1L1, MSRB3, SLC7A11, XRCC5, IARS1, UIMC1, KRT8, NRDC, NUDT19, PDE4D, RESF1, PROCR, NUCKS1, STAU2, ZRANB3,
VEZT, FBXO46, RPSA, UBE2I, GOT2, CMIP, CENPP, CDC27, SLC3A2, CLIC1, HP1BP3, ACLY, GPBP1, COL4A5, PBX3, TKT, RBM15, HNRNPU, PUM1, ATP1B3, PUM3, AREG, PRPSAP1, PMM2, FANCA,
ARMH3, POLA1, TLE1, ANP32B, TPI1, DDX46, BRCA1, ANXA1, CCDC88A, DDX56, E2F7, YAP1, STIM1, PDSS2, PON3, TRPC4AP, TMEM123, KMT2D, CEP128, SCAMP3, SEC23A, ETV6, PRDM4, YY1AP1, EXOC4,
HNRNPA2B1, TMBIM6, FRYL, STAT1, KIF18B, PHACTR4, RFX3, CLINT1, CELSR1, DOCK1, ANKRD33B, KMT2C, DLG1, SPAG1, STIL, CPLX2, CCDC18, VEGFB, TCEA1, KRT18, EZH2, ZNF207, SSRP1, ACSL3, CEP290,
PTPRJ, VPS13B, PDSS1, BCLAF1, HACD2, SLTM, MUC13, KPNA1, IDH3B, MYO19, BMS1, SERINC1, CDK6, TMSB10, FANCI, PTBP2, LRIF1, EGFR, ACTN1, ARHGAP35, NONO, LOXL2, NCAPH, MTHFD1, HACD3,
SASS6, ATRN, HSPG2, KIAA1958, DCBLD2, PARD3, YME1L1, DIP2A, PPP2R5E, SIK3, ATP5MC2, MLLT10, RAB10, ATP5F1B, ALDH1A1, COA1, SBF2, GATAD2A, FAF1, ETV5, ZBTB38, PFKP, ACTN4, SRPK1, GALNT10,
HEATR5B, DPP8, CSTF3, KIF20B, CCND3, MAP7, TPR, NHSL1, FLNA, UBE2E1, BMP6, CSE1L, CAVIN1, CCND1, DENND5B, SLC35F3, PKM, SLIT3, PSMD1, HSP90B1, PALLD, RTN4, MGST1, PPP2R5A, NOP58,
ABTB3, CRTAP, PPP6R2, XRCC6, KYAT1, ETFA, SAFB, RAD51B, TTC3, ERGIC2, UGDH, HSP90AA1, NCOR2, NCAPD2, EPAS1, NAP1L4, EIF4E2, GIGYF2, EYA3, FBXO42, CCNF, SNX24, CACNA2D1, CALM1, UBASH3B

Down-regulated or lower (500):
ABCC1, ABCC2, ABCC3, ABCC4, ABL2, ABTB2, ACACA, ACBD6, ACTR3, ADCY9, AGPAT3, AGR2, AHI1, AK1, AKR1B1, ALDH2, ANAPC11, ANK3, ANKLE2, ANKRD44, ANKS3, ANTXR1, ANXA11, ANXA13, ANXA4,
ANXA7, AP1S3, APP, APPBP2, ARF4, ARFGAP3, ARFGEF1, ARFGEF2, ARHGAP12, ARHGAP18, ARHGAP22, ARHGAP24, ARHGAP26, ARHGAP5, ARID1B, ARIH1, ARL15, ARRB2, ASH1L, ATAD2B, ATE1, ATF7IP, ATG7, ATL2, ATOSA,
ATP9A, AVL9, AVPI1, B4GALT1, BABAM2, BCAS3, BLVRB, BMERB1, BMPR1B, BSG, C2CD5, C5, CA12, CACNA1D, CACNG8, CALU, CAMK1D, CAPZB, CARHSP1, CBX4, CCDC57, CD151, CD44, CD46, CDC42BPA,
CDK13, CFH, CFLAR, CHD1L, CHD9, CLASRP, CLIP2, CLPTM1, CLSTN1, CNNM2, CNTN1, CNTNAP3B, COL4A3, CP, CRIM1, CRTC1, CSGALNACT1, CSRP1, CST3, CSTPP1, CTNNA1, CTSB, CTSD, CUL5, CUX1,
CXCL5, CYP20A1, CYSTM1, DARS1, DDB2, DDTL, DENND4C, DHX32, DIAPH2, DICER1, DIP2C, DIS3L2, DNAAF9, DNAH14, DOCK4, DPYSL2, DSTN, DUSP4, DUSP5, DYM, ECI1, EDRF1, EHBP1, EIF4B, ELF2,
ELF3, ELL2, ENOSF1, EPB41L1, EPB41L4A, EPC1, EPS8, ERBIN, ERC2, ERRFI1, ETF1, ETNK1, EVA1C, EXOC6, FAM107B, FAM133B, FAM13A, FAM193A, FCGBP, FER, FGD6, FGG, FHIT, FMN1, FMNL2,
FN1, FOSL1, FOXP1, FTH1, FTO, GAB2, GANAB, GCNT3, GFPT1, GLS2, GNB5, GNE, GOLGA4, GOLM1, GOLPH3, GPCPD1, GPD2, GPRC5A, GPRIN3, GPX2, GRAMD1A, GTF2IRD1, H2AZ2, HADHA, HEATR3,
HGD, HGSNAT, HIF1A, HIP1, HKDC1, HLCS, HNF1A, HNRNPF, HNRNPUL1, HOMER2, IGF2BP3, IMMT, INPP4B, INTS8, IPO7, ITGA3, JMJD1C, JUP, KDM5B, KIF13B, KIF1B, KLF13, KLF6, KLHL8, KMT5B,
KYNU, LAMTOR4, LARGE1, LARS1, LASP1, LGALS12, LIMS1, LIPH, LITAF, LLGL2, LMBR1, LMCD1, LPGAT1, LPP, LRBA, LRMDA, LRP1B, LSM14A, LTBP4, LTBR, MACROD2, MAP3K9, MAP4K3, MAPK1IP1L, MCTP1,
MCU, MDM2, MEGF9, MFHAS1, MGLL, MKLN1, MLPH, MORF4L1, MOSMO, MSI2, MTCH2, MTDH, MTUS1, MUC5AC, MUC5B, MUSK, MYADM, MYO1D, MYO1E, MYO6, NAA38, NBEA, NCOA1, NCOA2, NF1,
NFAT5, NFATC2IP, NFE2L2, NINL, NLGN4Y, NOSTRIN, NR1D2, NR4A1, NR5A2, NRG1, NRP1, NT5C2, NUCB1, NUP107, NUP160, OPHN1, ORC3, OSBPL9, OSGIN2, P3H2, P3H4, PAK4, PAN3, PAPPA, PARD3B,
PARP4, PATJ, PCBP2, PCDH9, PCED1B, PDE10A, PDE7A, PDGFD, PDLIM5, PDS5B, PDZD8, PERP, PGK1, PHF21A, PHYKPL, PIK3CB, PIKFYVE, PITPNA, PLA2G4A, PLAUR, PLCB1, PLCH1, PLCXD3, PLD3, PLEKHA5,
PLEKHH2, PLPP2, PM20D1, PMEPA1, POC1B, POLR3B, POU2F1, PPP1R21, PPP2R3C, PPP4R1, PRAG1, PRKCA, PRKCE, PRKCSH, PRKN, PRPF3, PSEN1, PSMD11, PTGR1, PTPRK, R3HDM1, R3HDM2, RAB11FIP1, RAB1A, RAB2A,
RABEPK, RAD54L2, RAPH1, RASA2, RASAL2, RBFOX2, RBFOX3, RBM14-RBM4, RBM23, RBM39, RBM47, RBM6, RBMX, RBPMS, RDH10, RECQL, RGS17, RHOBTB1, RHOT1, RHPN2, RICTOR, RMND5A, RNF19A, RO60, RPH3AL,
RPL19, RPL23, RPL28, RPL7A, RPN1, RPS11, RPS29, RPS5, RRAS2, RREB1, RSPRY1, RSRP1, S100A4, SCMH1, SEC11A, SEC31A, SEMA4B, SERINC3, SERINC5, SETBP1, SGMS1, SGPP1, SH3PXD2A, SHANK2, SHLD1,
SIDT1, SLC12A2, SLC16A4, SLC22A23, SLC25A26, SLC25A43, SLC38A2, SLC39A11, SLC4A7, SLC6A16, SLC9A7, SLC9A8, SLCO3A1, SMAD6, SMCHD1, SMIM14, SMIM44, SNAP25, SND1, SNRPD3, SON, SPATS2, SPNS1, SPRED2, SQSTM1,
SREBF2, SRGAP1, SRSF11, SSH1, SSH2, SSR2, ST3GAL2, ST6GAL2, STAT3, STK24, SUMF1, SURF4, SVIL, SWAP70, SYAP1, SYNRG, SYT1, SZRD1, TACC1, TAF3, TANC2, TAOK1, TAOK3, TASOR, TBC1D16,
TBC1D4, TBC1D5, TBC1D8, TBCK, TBK1, TC2N, TCF12, TCF20, TCF25, TECPR2, TFPI, TGFBR3, THOC2, THRB, THSD4, THSD7A, TJP1, TM4SF4, TMEM117, TMEM156, TMEM65, TMEM87A, TMOD3, TMTC2, TNFRSF10B,
TNRC18, TNRC6B, TNS3, TP63, TPM4, TRA2A, TRAPPC8, TRPC1, TTC28, TTC6, TUBD1, TUSC3, TXNRD1, UBC, UBE2D2, UBE2H, UGCG, UNK, UPF3B, USP25, USP34, USP36, USP48, USP8, VAC14,
VPS13C, VPS35L, VPS54, WASL, WIPF1, WRN, WSB1, WWOX, WWTR1, YWHAE, ZBTB20, ZBTB4, ZC3HAV1, ZFAND3, ZFAND6, ZKSCAN1, ZMYM2, ZNF281, ZNF518A, ZNF644, ZNF652, ZNF787, ZNRF1, ZSWIM5, ZSWIM6
